Organism: Homo sapiens
Source: Harmonizome dataset Tahoe Therapeutics Tahoe 100M Perturbation Atlas
Set type: drug perturbation
Association: gene-drug perturbation associations by differential expression of gene following drug perturbation
Measurement: gene expression by RNA-seq

Increased expression (100):
HSPA5, EREG, PPP2R2A, LMO7, GCLC, PDE4B, TOP1, ITPRID2, GARS1, MYO5B, DSCAM, FOXO1, RBM39, TXNRD1, TSC22D2, USP3, RNF43, COG5, NUP58, NBAS, KDM6A, FAR1, KLF5, ESYT2, USP6NL,
FHIP1A, BTAF1, PSME4, RAB6A, ERO1A, BNIP3L, NDRG1, GOLGA4, UBA6, BBX, INSIG2, RPS6KA3, RANBP9, GBE1, TFG, SNX9, RBPJ, PPP2R5E, ADAM9, CHD1, NAMPT, ZFAND3, DIAPH1, SLMAP, PPME1,
PLEKHG1, DHX15, FYN, ESRP1, ANKRD10, ARHGAP42, KMT2C, TRA2A, KCNK1, GFPT1, MTF2, RUNX2, HIVEP2, SLC5A3, NCKAP1, CD2AP, RAB1A, PRDM1, DYRK1A, SPAG9, FAT1, FAM162A, PAFAH1B1, RAB3GAP1, SEPTIN7,
SEC24D, RNF145, SREK1, TNFRSF10B, MGAT5, NOS1AP, RALGPS2, SCARB2, YAP1, PHC3, ECT2, CDC73, HERC3, OGT, CPEB2, GPRC5A, GLS2, FNBP1L, SRP54, TCEA1, GNAI1, RBM26, MARCHF6, ZNF292, TAF1D

Decreased expression (100):
PTMA ACTG1 HMGA2 GAPDH IMMP2L RPL35A HSP90AA1 RPS6 EGR1 RPS8 CD36 TMSB10 TPT1 RAD51B RPS19 FHIT RPLP1 IER3 RPL12 LOC102724023 RPS3 VCL PABPC1 LAMA4 ENO1
EGFR RPS29 RPL34 FRAS1 S100A6 SYNE2 SCD RPL9 EEF2 RPS25 RPLP2 RPS12 LDHA CD55 RCOR1 RPL8 RPS14 EHBP1 RPL31 RPS13 RPS17 SLC2A1 LAMB3 RPL19 RPL11
RPL5 AKAP12 TPM4 RPL7A RPL37A MTAP CD9 ZFP36L1 RPS5 PHF14 BMP4 MT2A RPS16 RPS23 RPL26 RPS27A ANXA2 FTL SQSTM1 RPL32 RPS21 FERMT1 RPS4X P4HB SMYD3
RPL23 RPL15 HPGD CUX1 CALM1 RPS24 MKI67 HDAC2 EXOC4 RPL36A RPL7 AHNAK EZR RPS10 ACTN4 FOSL1 HLA-B ARHGEF3 RPL37 SEPTIN9 RPL30 COX4I1 DCBLD2 ITGB4 HNRNPA2B1

Gene set: Benproperine (phosphate)_SW48
Benproperine (phosphate) perturbation in SW48 cell line (Tahoe Therapeutics)
